ALPK3
Homo sapiens, Harmonizome dataset LINCS L1000 CMAP CRISPR Knockout Consensus Signatures

alpha-kinase 3.  (NCBI Entrez Gene Database, 57538)

Link: https://ncbi.nlm.nih.gov/gene/57538
Set type: gene perturbation
Association: gene-gene associations by differential expression of gene A following perturbation of gene B
Measurement: gene expression by L1000 assay

Increased expression (250):
TUBB2A, NVL, GPX1, H2AC6, HOPX, KRT14, ECM1, PUF60, PLAAT3, SNHG32, UBE2L6, RAI14, DEGS1, IFI27, CSTA, BST2, CCNB1IP1, LAMP3, EREG, IFI44L, BCL2A1, EGR3, MX1, IFI6, BPHL,
TFPI2, IRF7, DMTF1, CHAC1, ATF3, CXCL14, NPIPB3, BAMBI, SLC1A1, TNFRSF12A, UPP1, EGR1, IL1RN, SCEL, MAL, AREG, CXCL13, SERPINB9, EVI2A, ISG15, CITED2, GJA1, TXNDC9, RSAD2, POU2AF1,
MX2, HMGA1, USP18, COG7, SERPINB2, AHCY, GPR137B, S100A8, NXN, DDR2, BAX, MME, RSL1D1, GPX4, HSPA2, IFITM1, CD52, ATP6V0D1, DSP, VAMP8, PHF11, CD9, NPEPL1, EDN1, SDC1,
SAT1, EIF1AY, PSMB9, H1-2, ANXA3, POLR2I, ADA, NPC2, ISG20, LYRM4, GRN, CRABP1, HERC6, GPNMB, SPRR1B, KLK5, DNTT, ATF5, JCHAIN, IFI44, HSPB1, SC5D, ZNF544, CCDC85B, MPHOSPH8,
CLDN7, HSPH1, ACP5, H1-0, RIOK3, KRT7, NEU1, ERAP2, INHBA, ESD, EAF2, EPHB4, GPC4, EIF5A, GUK1, RRS1, UCHL3, DEFB1, PSMB8, TOX3, TNFRSF21, TCL1A, AHNAK2, OXA1L, TRIM22,
HPRT1, IFIT3, POLR1D, TNFAIP8, BLNK, GRB7, RPL36, GPRC5B, FABP4, EIF3F, PCNA, SPRED2, CRYAB, SP110, GYPC, CYB5A, GABRP, H2BC21, SUGCT, CD79B, GULP1, CLEC2B, IFRD2, IGLL1, TMEM140,
GSTZ1, CNIH4, DIPK1A, ZNF91, RIPOR2, RIGI, IFIH1, COX7A2L, UROS, FKBP11, CXCL2, HLA-B, NELFE, BSG, IGBP1, CD37, KLF6, NT5C3A, RPS5, F2RL1, PLGRKT, DUSP14, AKR1B1, SLAMF7, IFITM3,
S100A9, ALOX15B, TSPAN3, EFNA1, RPS9, RIT1, MXRA7, RPS14P3, SPINT2, SMCO4, RIPK4, TFPI, MBL2, TARBP1, MCM2, YBX3, PPIC, CLDN3, GP1BB, PPA1, PGLS, ZPR1, TIMM8B, GLO1, MICA,
TMC5, GNLY, CD19, MRPS31, TUBB2B, LPAR6, MVP, HBEGF, CTSV, LIF, TAF10, GCNT3, HSPA8, PSAP, SNCA, GALNT14, EIF3K, QRSL1, EEF1D, SCGB2A1, S100A7, SIX1, JUP, CRCT1, UGP2,
ADM, SCG5, DDX10, CD59, RBM3, NSUN5, PSMA6, MLF1, AASS, UBASH3A, RAPGEF2, PKIG, LDAF1, CXCL10, PLIN3, CXCL1, PPIB, GPX7, POLR2J, S100A12, RLN2, CAMK2N1, PPFIBP2, RALA, UCHL1

Decreased expression (249):
MAGEA3, RHOBTB3, SERPINA1, FGFR3, MAGEA12, TCN1, MAP7, LEF1, SORD, SLC26A2, TFF3, SUB1, DHRS2, TFF1, DMD, SERPINA3, AGT, MEIS2, LGR5, GRIA2, OLFM1, RXYLT1, SLC24A3, SLC39A6, SKP2,
NIBAN1, NBPF10, TMT1A, SPEN, KCND3, SNAP25, PCSK1, BEX1, COL15A1, KIF20A, NOTCH2, ITM2A, NFASC, TIMP1, STC1, GPX2, KIF14, DPYSL3, TSPAN7, MAP3K5, KRT19, CHGB, STEAP3, CHD7, NUSAP1,
KAT6B, IGFBP5, PANK3, APOLD1, TBC1D9, TENT5A, CPB1, SLC1A3, APOB, SLC25A13, FCGBP, PDZK1, CD163, SERPINE2, PRC1, CES1, SLC35D1, EIF4G1, IKBKE, LRP8, SERPINA6, RAB21, TNS1, PDZRN3, OBSL1,
CRTC3, NTRK2, DLK1, KCNK3, CANX, TRIO, NR2F1, PYROXD1, PAX6, ARB2A, ZFC3H1, FABP1, SMC1A, MYH11, HMGCS2, ELN, GGH, CUX1, TMEM158, KIF5B, PDZD8, PGCKA1, PLCB1, TCERG1, DEFA5,
ICMT, GNAQ, PLTP, ANKRD10, HNRNPA2B1, MGP, C2CD5, CACNA2D2, ITPRID2, NRCAM, DLG5, PBX1, ZBTB20, HERC2, NACC2, F13A1, AGR2, TSPO, PIGB, ASPM, GPC3, LGALS1, GLCE, AFG2B, CGA,
SEC63, RTF1, KANK2, AGO1, OIP5, COL3A1, PRKD3, HIC2, JAK1, PTP4A2, CRKL, SLC30A1, SUSD4, OLFM4, MEIS1, STK10, DNMT1, CBX5, SLC27A2, SACM1L, NDNF, XPO7, PHACTR2, INPP5A, OPA1,
CDC42EP4, TMED5, ALOX5, TLE1, TRIP13, CES3, HS2ST1, HK2, ATAD2, AHNAK, PLSCR4, MAGEA1, RPS6KA5, PTPRN2, PURA, SPAG1, STS, MSX1, MATN2, TGOLN2, ADCY1, COLGALT2, PPM1H, AHSG, PDGFC,
CRISP3, TNS3, FADS1, GATA2, MAN2A1, ABCB1, C4BPA, RET, TENT4A, SERINC5, SSX2IP, LCMT2, CEP55, XK, CTNND2, IRAK1, MBNL1, RTN4, GRAMD1B, SRSF1, ABHD3, TUBGCP4, TNKS, AFP, CDC7,
MFHAS1, ARHGEF40, SLCO4A1, SMC3, CMAS, INSR, ZFPM2, TSFM, ABCD3, PAFAH1B1, NOAZFP, GLUL, ALB, PLS1, PRAME, SLTM, IGSF1, HEY1, EML4, CENPE, SPRY2, ZC3H11A, PCP4, SCGN, MCM3,
FAM120A, ATN1, KIF18B, YTHDC2, PLAGL2, XPOT, TGFBR3, LOC283683, BRINP2, MECP2, CHRM3, PCDH17, TMPO, HOXA11, SLC35E2B, PTCH1, ARAP3, XYLT1, ABAT, VPS13C, MMP2, SNX1, MARCHF3, KLHL23
